Organism: Homo sapiens
Source: Harmonizome dataset LINCS L1000 CMAP Chemical Perturbation Consensus Signatures
Set type: small molecule perturbation
Association: gene-small molecule associations by differential expression of gene following small molecule perturbation
Measurement: gene expression by L1000 assay

Increased expression (250):
ABCG4, MADCAM1, SLC25A23, HIF3A, PTCRA, ASMT, MARCHF2, TUSC2, CENPO, ZNF16, GID8, REEP2, NDUFA3, HS1BP3, LILRA4, SEC61A2, BBLN, FBXO40, SSNA1, LY6D, NHEJ1, PRR34, COMMD9, DBP, FGF21,
CNPPD1, NDUFS7, AOC4P, QDPR, SLC7A10, S100A14, DOLPP1, RUVBL2, SLC2A8, UROS, WNT8B, TGM3, GDF2, MYL9, B3GNT4, SLURP1, PHYHIP, ALPK3, GCAT, TMEM160, ATOX1, MYBPC1, ALS2CL, CYP46A1, RRAS,
NDUFB7, GAMT, HOXA3, PSD, CRNN, GLRX5, MGAT1, TTC39A, JADE3, VRK3, MYBPC3, VWA5A, ENTPD2, CDKL2, RUNDC3B, GPR32, PKD2L1, ADRA2B, ZFTRAF1, RFX2, CARD8, NPY, MYL7, ACOT8, ACTL6B,
TCAP, FES, PTGES2, VAPB, ANO10, MYT1L, RARRES2, TBX10, GPR4, MED9, FNDC4, BAD, TCL1A, LMAN2L, NMRK2, NT5DC2, FGF17, GNG7, SNRPD2, CHRNA2, SULT2B1, LOC100130331, UBAP2, UBE2NL, SCAMP2,
ISG15, LRRFIP2, HABP4, PLEK, AMOT, GNAO1, IFI30, THAP3, SIGLEC5, SLC18A3, SCTR, AP3S1, BABAM2, GREB1L, DNAJC1, NPC2, NPHS1, UBTD1, VIPR2, OAZ1, RBMXL2, CPA4, LDB3, CDCA4, GEMIN7,
GET3, GFUS, SETD3, HLA-DRA, MAP4, SNX17, KCNK10, CACNA2D3, ITPK1, CTSS, DES, GPR50, MAL, MFF, MRPL44, PCYT2, CRYGD, PTMA, SULT4A1, CLCN1, TM7SF2, RPS14P3, SEMA6C, R3HCC1, P2RX2,
STARD13, ADGRE3, LYPD3, PLAAT2, CDK5R2, BICDL1, LETM1, NFKBIB, DCXR, CCP110, PRDX6, MRPL23, SLC8B1, OSGIN1, HOXA6, GTF3A, RABEPK, MANF, CNP, TYROBP, TPSG1, SLC6A13, MYBL2, SLF2, ADAMTS13,
VAMP5, ZSCAN5A, CSDC2, CDH6, SH3GL3, PAAF1, ADGRF1, PPM1G, NXPE3, SOX15, ATOH1, MAGEB2, RTF2, TNNC1, MYH6, CLIC3, CCL11, TSPY1, TSR2, COPE, SAE1, TSLIG2, PPP2R1A, MAPK3, FCER1G,
P2RY14, TSPAN1, FABP3, ASMTL, CCKBR, PLPPR4, EGOT, LSM4, PRDM1, SSR4, UGT2A3, IFI27, HERC6, CFAP70, STIMATE, MRPS11, AP2S1, NKX2-8, GP1BB, HRAS, FAIM2, ZFP64, LILRB3, ALPG, CACNA1D,
ARHGEF4, CUEDC2, SYT2, ZNF304, NANS, CALY, BCAS1, MECR, HLA-A, GPI, FLT4, PLN, TERT, PRDX2, MOSPD3, BNIP1, MAPKAPK3, KLHL1, BORA, CETN2, IGF2-AS, DDOST, RNF126P1, CAMK1, GATA2

Decreased expression (235):
CLASRP, MAPK8IP3, IGFBP1, ST3GAL1, FOXI1, ETV1, LPAR2, SMC3, DUSP6, RGS17, ATP6V0A4, HERC2P3, COL6A1, C2orf68, GCKR, ESF1, ANKMY1, BAIAP2L2, ACAN, EFS, SLC20A1, FOXA2, SLC36A1, NEAT1, NAV2,
NEMF, ARSJ, LRP12, ECT2, AP5M1, TRIM44, ETV5, DUSP4, BTN2A1, SLC22A1, NCOR1, WDR59, TGOLN2, ADD2, AVL9, CSAD, TACR1, MECP2, FHOD1, SUN1, LRP5L, EN1, COL1A1, HGFAC, AKR1D1,
ARID1A, LMNA, NRN1, MMP16, BRD4, CEP170, AZF1, SLCO1B3, GSE1, CDON, GNG13, STAG2, SPRY1, FAM20B, HAS2, TNFAIP1, CHST1, RAB7A, KRT81, NEUROD1, DENND4A, MAU2, PAFAH1B1, ELAC2, GABRA6,
CDC50A, STAT5A, UTP25, S100A6, GPR63, EMSY, NSUN7, BCHE, RIMS1, GABRB3, LCAT, MAGEF1, ITGA10, SH2B1, HGF, SLC25A24, PDS5A, JARID2, KISS1, IL27RA, RAC1, RBL2, EIF4A2, PLXNA1, SLC1A6,
AQP6, COL11A2, KCNJ10, AGGF1, INPPL1, RASA2, ENG, GNAT3, SRSF4, USP27X, PIK3CA, SPP2, GRB14, MMP20, PTPN14, RCVRN, LOC155060, ZNF573, NUP153, KIRREL1, TIMP4, TMEM120B, MED14, ZNF654, GLYR1,
CEP192, GNA11, SRRM2, PTPN12, NT5E, EGR2, IRF2, COL6A3, EDC4, CYP2C19, DDX5, SNX13, TVP23B, ZNF141, WWP2, RPS6KA6, SPG7, PRMT8, NOVA1, ALAS1, MBTPS2, BCL3, IFNA21, ZNF695, NF1,
CDH17, TFPI2, RO60, BCLAF1, EP300, LUC7L3, NMT1, NBPF10, ANKRD12, CCNI, KRTAP2-4, SAGE1, CHRM4, USP10, KBTBD2, ASB9, CYP3A43, LRCH3, CABIN1, TNFRSF25, DIS3, OR1G1, GS1-600G8.3, NTS, CDC5L,
ABCG1, USP29, KAT6A, ZFP36, ARFIP1, STEAP3, DMP1, AFAP1, TFPI, CAPN15, DNMT1, UTP18, RNF24, RALGDS, MBTPS1, NAA15, GMIP, SMCHD1, ACSM3, GTPBP2, NR1I3, RHOT2, CUL9, PCOLCE, PRKAR1A,
TM4SF4, SEMG1, LAMB1, APOF, EIF2B5, VASH2, CENPF, FAM13A, NEK1, MAN1C1, MBD4, DHX9, THBS3, SUSD6, CLSPN, CBX1, CHTOP, HNRNPA2B1, PRDM5, CETN3, ACAD8, OR1E1, TRPC5, RASA1, TNPO3,
SLTM, GTPBP4, TTC28, SCAMP1, STX6, HARS2, CYP2U1, ZNF814, APOOL, DOCK1

Gene set: BRD-K86019347
